Gene set: Curcumin CID 969516 human GSE10896 sample 3258
Species: Homo sapiens
Database: Enrichr library Drug Perturbations from GEO
Study: GSE10896
Set type: genes differentially expressed after treatment with a drug or compound
Resource: http://www.ncbi.nlm.nih.gov/geo/

Up-regulated or higher (261):
TUBB, ADI1, SLAMF8, PDCD6IP, MMP7, TUBB4B, GRN, RPL12, RACK1, PSMD3, RPS27, RPS25, CCL4, GPX4, ATP6V1F, GLB1, LAPTM5, SNRPB, RPS2, RAN, PSMD14, SEC31B, EIF4H, NCOA4, CEBPB,
VCP, LDHA, EIF3L, LBR, IL7R, DPYSL2, MDH1, GPI, MFSD1, NEU1, LCP1, BOLA2, HSP90AA1, CCL1, PSMC3, CTSB, HEXB, PIM1, RPS16, ALAS1, DAP, RPS23, GPAT3, HAX1, ATP6V0D2,
PDIA6, NPTN, MRFAP1, TALDO1, CYFIP1, UBE4A, COX6C, UBA52, BST2, SERPINB2, SMAD7, RAB8A, STAU1, YWHAG, SNRPD2, MT2A, MMP12, RPL41, APBB1IP, EEF2, PKM, TPSB2, C3AR1, VAT1, TXNRD1,
IRF7, WDR82, SCARB2, ATP6V1B2, RPL23A, HMOX1, FKBP1A, TUBB3, ANXA11, ALDOA, SNAPIN, LAIR1, RNF11, HSPH1, CYP51A1, PABPC4, RPLP0P6, EEF1A1, PCNA, GSR, PPIA, EEF1G, NARS1, PSME2, ACTB,
GLA, CORO1C, MMP8, RPL22, RPL18, GABARAP, SH3BGRL, DNAJA1, MSN, CXCL8, ENOPH1, CCT3, SEC11A, CLEC5A, MMP9, PLP2, CDK5RAP3, RPL4, HSPA8, MNDA, TMEM230, CCNDBP1, IFIT2, SH2B3, CCL2,
RAB5IF, IFI30, CRELD2, PSMD11, SOD1, RPL19, HSPD1, RPS14P3, RAB11A, ZMPSTE24, HSPA1B, OLR1, ADGRE1, SLC5A3, HSPA1A, TXNDC5, PTMAP5, FXYD5, TPRG1L, SLC25A5, HSPB1, SLC2A14, TIMMDC1, TARP, LAP3,
CHSY1, PGD, NOP10, NHP2, PPP1R18, TRGC2, PABPC1, PABPC3, CLIC4, NACA, TNFRSF1A, RPS17, GGCT, MT-CO2, NPC1, BLOC1S2, HNRNPA1P10, CXCL10, KARS1, PPP1CC, RNH1, RHOA, CYTIP, GLUL, MT-CO1,
MRPS30, CD14, MIS12, VSIG4, TAGLN2, ANXA5, NKG7, RPL31, SMCO4, SNX3, UBC, SSR2, PPIF, HS3ST2, RPS15, PSMA7, ADGRE5, HLA-B, RPL32, CYBRD1, RPS20, AHSA1, EIF3CL, POMP, GLIPR2,
POLR2J, ANXA1, LDHB, COX6B1, TUBA1B, SNRPD3, RPL21, STARD7, DYNLL1, UFC1, RPL36A, ACAT2, SEC61A1, RAB10, NPLOC4, SLC25A6, RPS6, NBPF14, PSAP, LSM7, COL22A1, NDUFS5, CD163, U2AF1, S100A4,
DNAJB1, MMP3, RPL6, RAB13, NBPF11, NBPF10, HLA-C, CAP1, RGS16, EMP3, LSM1, ECH1, MRPL3, SNX2, NMI, SH3BGRL3, RPL3, GAPDH, MTCH1, RPLP0, THAP12, SRXN1, RPS3, NONO, TMX1,
GCLM, PANK3, ARPC1A, SRSF2, RPA2, GLRX, ENO1, FABP5, CYBB, RPL26, RPS4X

Down-regulated or lower (339):
SF3B5, RAP2C, RPS10, ZNHIT3, MRFAP1L1, NDUFA13, IFI6, MYO1F, CCL8, GOLPH3, UBL3, MARCKSL1, BTG1, C16orf54, MT-ATP6, MRPS6, POLR2G, SNX9, MTHFD2, NEAT1, LOC100507328, RGS2, HLA-G, TPD52L2, ACSL1,
BCAP31, ETHE1, SEM1, SPTSSA, DCAF6, PSMC1, PSMB7, PPP1R15A, IL1B, YTHDF2, BMI1, LUZP6, SLC26A11, H2BC12, GNG10, GYG1, UQCRFS1, MAFB, MAP1LC3B, GNG5, HMGN2, MX2, MAF1, IER2, SPNS1,
MYD88, DEGS1, IQGAP1, EIF1, NINJ1, NORAD, ITGA6, MT-ND3, RPS9, ATP6V0E1, SEC61B, PLEKHO2, LOC728825, RPS18, METRNL, MERTK, ALOX5AP, SLC38A2, CXCR4, SERP1, METTL9, FUCA2, DPM1, COX8A, CST7,
LYPLA1, GABARAPL2, PSME1, UQCRQ, IFITM2, CSTA, CKS2, SH3KBP1, S100A10, EVI2B, SPPL2A, RPL35, ETF1, ARHGDIB, SRP9, RGS1, MAD2L1BP, PPBP, GLRX2, TMA7, RPS29, DUSP6, RPN1, OAS1, PTP4A2,
CXCL2, KLF6, ITM2B, ARL6IP5, UQCRH, SMAP1, CHMP5, TMSB4X, IAH1, RAB5A, TNF, TRIM22, CHCHD2, RHOC, S100A11, PHLDA1, IFIT3, SRSF3, LAMP1, RHOH, XAGE1B, TM9SF2, ACADM, CITED2, SHOC2,
RPL27, RPS26, FTH1P5, LAMTOR5, BZW1, MICOS10, PET100, PNP, IER3, RPL22L1, SELENOF, TNFRSF21, EIF3H, FAP, SLC31A1, ABRACL, SF3B6, TMEM163, COPS5, IVNS1ABP, ARLN, LINC01003, MMGT1, YRDC, CAPZA1,
KPNA2, PNPT1, COX7B, INSIG1, PPT1, RSL24D1, HSPA5, IFITM1, TNFRSF12A, ATP5F1B, AHR, CPOX, DYNLT1, CTSH, GPR84, CAPG, JARID2, S100A8, SELENOS, CHIC2, CD63, S100A9, CXCL6, H2AC6, AHRR,
RPS13, HDAC1, MS4A4A, MMADHC, FBXL3, LOC100129361, OASL, RAP1B, RAD21, ZNF281, SLC1A4, SUMO2, LOC100507507, BEX1, COMMD3, PSMA6, ZC3H11A, HLA-J, RYBP, TRMT112, FAU, TNFAIP3, ATF3, BSG, PMPCB,
PNRC1, UQCR11, RBX1, ATP5F1E, OSTC, CUTA, IFI16, ATP6AP2, OLIG1, COX14, ITGB2, SEPHS2, MAFF, SNRPB2, STING1, H1-0, CD164, CXCL3, H2AZ1, ATF4, S100A6, TM4SF1, CLIC1, RPL23, EIF6,
APOC2, GPX1, MIR22HG, CSTB, RCBTB2, IFIT1, SPRY2, CSGALNACT2, RPL39, ANXA2P2, GSTO1, CYC1, GLO1, NAMPT, RPL9, ISCU, NOTCH2NLA, USP18, SMS, RPL34, NFKBIZ, PSMA1, CD36, ERH, RPS27A,
EMC4, CCL5, TXN, CMPK2, NBPF20, INHBA, TMEM258, TUBA4A, SEMA4C, LYZ, PAPSS1, RARS1, UBE2E1, ABHD17A, PLIN2, STAT1, HIF1A, TMEM158, DUSP1, ATP5PF, ADM, TXNIP, CD93, COX7C, CAPNS1,
TMEM123, PAN3, C3orf80, DBF4, SNRPE, LY6E, PSMB9, SUCNR1, PSMA4, ZFAND6, SLA, MALAT1, MYADM, HK2, COX5B, CCR1, OSBPL8, MYL12A, ATP5MC3, NDUFAB1, NUCLEOLIN, CTSS, GPR183, RAC2, RGS19,
HERPUD1, PECAM1, RALA, UBE2L6, ELOC, CCL7, MAPK6, NDUFA1, STARD3NL, ELOF1, MID1IP1, H2AC19, DTX3L, COX5A, DDX17, STK24, MT-CO3, ATOX1, PRNP, LGALS1, THBD, TRIB3, CCL20, SNHG1, MORF4L1,
IRX3, SLC25A3, ACTBP9, PFDN5, MT-ND4, SNRPG, TNFSF15, CD83, EGR2, DAD1, C5AR1, MCEMP1, CD52, HCST
